Organism: Mus musculus
Source: Enrichr library RNAseq Automatic GEO Signatures Mouse
Set type: genes differentially expressed between conditions of a GEO RNA-seq study

Up-regulated or higher (250):
Pcdhb5, Pglyrp1, Snap91, Erich2, Phf11d, Thbd, Tm4sf1, Krt7, Slc35b3, Cgrrf1, Neurl1a, Smpdl3a, Fbxo27, Parp2, Dnah8, Akr1b8, Dsg2, Gimap9, Daam1, Itgam, Mospd2, Cavin2, Spaca1, Iho1, Gdap1,
Btbd10, Fmn1, Arap3, Acer2, Gm10136, Dock2, Pet100, Tub, Ptprn2, Prss56, Entpd1, Ccdc182, Esco1, Rps4l, Otud6b, Camp, 0610009L18Rik, Efhc1, Tank, Vnn1, Dbpht2, Syt11, Zfp442, Dsc2, Cpq,
Odad1, Gdpd1, Gm14419, Mroh7, Anxa1, Krr1, Ctsk, Samd11, Minar2, Hhipl1, Tmem51, Edil3, Adora2a, Gm5778, S100a8, Eno1b, Cpa2, Gpr156, Srp54a, Col2a1, Capg, BC022960, Orc4, Gstm5, Ift43,
Riok3, Cavin3, Ldoc1, Mmp24, Sell, Gng3, Zfp783, Srrm4, Rac3, Atp6-ps, Atf7ip, Arhgef28, Ncan, Qpctl, Plcb2, Myl1, Olfm4, Gng11, Tbc1d30, Pbld2, Plcb4, Gm12229, Rec8, Apoc1, Ssc5d,
Ceacam1, Cntn6, Arhgef3, L1cam, Ddo, Filip1, Wfdc13, Prrt1, Pheta2, Krt14, Fam20c, Prdm16, Stk32a, Tdrd1, Gm13690, Rab3c, Commd3, Ppip5k1, Kif5c, Frk, Mctp1, Ano7, Znf41-ps, Crocc2, Gm14322,
Cpa1, Rap1gap, Mrpl47, Ackr1, Rbm12b1, Schip1, Ptprr, Mcoln3, Rnpc3, Akap5, Ptpro, Tbx18, Stfa2, Cck, Syn1, 1110002E22Rik, Fancf, Zcrb1, Kansl2-ps, Dram1, Grpel2, Gm11839, Kif21a, Sptbn4, Rpl19-ps9,
Dpysl3, Trim24, Hepacam, Sphkap, As3mt, Dctn5, Pcx, H1f6, Rpl27rt, Chrna7, Lipo2, Fam131a, Cacna2d2, Tfpi, Cep70, Fgf13, GM20425, Sbspon, Hsf2, 4930447C04Rik, Wdr47, Bace2, Lyz2, Gm8730, Kcne5,
Shank2, Rwdd2b, Dbp, Tmem174, BC100530, Gm4204, Cyrib, Map2, Acsbg1, RP24-77E13.10, Dmc1, RP23-108H19.3, mt-Nd3, Rnf17, Prr36, Serpinb6b, Rps2-ps10, Pnma8a, Tekt2, Caly, Hmgcll1, Srsf12, Nat8f4, Stfa1, Ankrd45,
Gpr179, Gm43096, Spic, Cep83, Lipo3, Krt17, Star, Zfp268, Gm13231, Fes, Hnrnpll, Myef2, Igsf21, BC025920, Gm9134, AI429214, Ift38, Ankrd49, Plac1, Cd59a, Slc4a8, Dscc1, Ulbp1, Bscl2, RP23-284K1.5,
Noct, Eml5, Ivd, Kif5a, Dennd1c, Vstm2a, Slc7a14, Rnasel, Eng, Pdgfd, Azgp1, Rps3a3, Steep1, Gm9522, Mark3, Slfn9, AW822252, Me1, Akr1cl, 5730507C01Rik, Zcchc18, Ear2, Jakmip1, Wfdc1, Psma8

Down-regulated or lower (250):
Abhd8, Arhgap31, Gm14173, Pcdhb22, Zfhx4, Plpp3, Scd1, Kctd16, Npr3, Gm2174, Stag3, Slc8a2, Rpl39, Gm14393, Tnrc18, Utrn, Pmp22, Ctla2b, Gm5619, Rrp36, Clmp, Agpat2, Ppp3ca, Zfpm2, Afap1l2,
Apaf1, Shisa9, Gm10269, Rpl15-ps2, Dchs1, Rpl27a, Klhl25, Acsf2, Mgat3, Fut2b, Add3, Gm28530, Hic1, Ncoa2, Dchs2, Mfap3, Pdxdc1, Cdc42ep5, AC168977.1, Scamp5, Gdf10, Pde3a, Slc30a5, Tpcn1, Gm5148,
Dnase2a, P3h2, Tmem151b, Gm28035, Pcdhb19, Rpl19-ps11, Tmem164, Col26a1, Notch3, Galnt16, Orai2, Jrk, Tbc1d17, Gm11841, Selenoh, Zmynd10, Ttll1, Mn1, Tmem121, Uimc1, Dnajb7, Vil1, Dab2, Rps29, C030048H21Rik,
AW011738, Gm29745, Lrrc4, Bhlhe22, Tmem145, Scn2b, Col3a1, Pde4d, Pacs1, Ganab, Sfrp1, Rybp, Ubqln4, Tenm4, Rgs20, Kcnh5, Prag1, Ikzf4, Wdr5b, Gm13653, Tmt1a3, Glg1, Aebp1, Hhip, Pdgfra,
Gm10163, Ldb2, Il21r, Usp32, Gucy1a1, Pitx1, Tmtc1, Pmm1, Shisa8, Lbh, Epop, H4c2, Meis1, Gm21663, Gm12543, Phlpp1, Smarca2, Gm7803, Rpl10, Setbp1, Scrt2, Zc3h3, Snx24, Itga9, Pfkm,
Gm6863, Rpl10a, Mcc, Wdr18, Rpl32-ps1, Pbx2, Glt8d2, Trmt112-ps2, Foxo1, Sdk2, Alx4, Gm5526, Rpl36a, Hoxc4, Atp8b2, Herc2, Gaa, 3110070M22Rik, Adgrl2, Col4a6, Acot6, Rps25, Tmem200a, Urgcp, Or5m3b,
Abcd1, Lrfn3, Cdo1, Grik1, Nynrin, Svil, Nbl1, Epb41l1, Gm14269, Ccdc191, Gm10182, Ephb1, Rps2-ps13, Syt6, Slc16a2, Flnb, Dusp15, Eipr1, Gm10689, Gm15428, Itga8, Gm5940, Nlgn3, Endog, Adcy2, Pcnx1,
Tmem132d, Irx5, GM10434, Aacs, Klhdc3, Mecp2, Nfic, Antxr1, Tgfbr3, Aff3, Ctdsp2-ps, Atp2b1, Des, Mrc2, Med21, AW551984, Rpl31, Tmem115, Phf20, Lars2, Cnksr3, Ttc28, Gm11539, Cntnap4, Tmem170,
Tnrc6b, Gm15599, Col14a1, Tnfrsf1a, Gm8520, Tmem114, Pex5, Ahcy, Rxra, Arhgap20, Tiam1, Flrt1, Magi2, Gng10, Kdelr1, Polr2g, Zswim1, Actn1, Abcb8, 9030624G23Rik, Col4a5, Ltbp4, Slc22a6, Ntsr1, Gria1,
Shroom4, Plagl1, Notch2, Tcfl5, Gm5857, Kidins220, Cspg4, Prkca, Smg6, Col9a2, Ccdc106, Lix1l, Gm8750, Ssbp3, C130050O18Rik, Nhs, Atxn1, Lpar1, Dcn, Cast, Twist2, Fzd2, Lnx1, Gosr2

Gene set: Maternal Vitamin Demethylation Germline GSE109747 1
Study: GSE109747
